Gene set: GSE127056 FatDiet8Wks Mm Chip Hypothalamus
Species: Homo sapiens
Database: Enrichr library Diabetes Perturbations GEO 2022
Study: GSE127056
Set type: genes differentially expressed in disease samples or models against controls
Resource: https://appyters.maayanlab.cloud/#/Gene_Expression_T2D_Signatures

Down-regulated or lower (179):
IBA57, ATP2B4, MAP2K1, CHD5, ECT2L, MRAP2, PPP1R12B, STK33, RAB3B, KLHL10, CCDC81, AADAT, CFAP43, NME2, BAIAP3, CBFB, F2RL2, MYO9A, CFAP45, UBIAD1, RMDN3, MAP3K19, QRFPR, CAMK1G, IFIT3,
CARTPT, NYNRIN, SUSD2, BPTF, RGS9, GNRH1, DNAH3, GDA, POMC, RXRG, GAD1, ARFGEF2, MEIS2, SMYD3, SPEF2, FEZF2, USP47, GABRQ, SV2C, RAB9B, ANO3, UCN3, GFAP, GRIK3, OXT,
STK32B, SYT5, GAL, ZFP42, TTLL9, CALCR, SYDE2, TXNDC12, NTS, PSMB8, PAM, DLGAP2, ARHGEF26, AK7, RNF169, PCSK1, AVP, TRHR, DRC9, TEKTL1, SCGN, KCNH1, CNTNAP3, NGB, STOML3,
AHI1, HPGDS, CCDC180, PEG10, RSPH4A, C4B, PMFBP1, RELN, PDCD7, NPFFR1, GPX3, ITPKA, TMEM255A, RUVBL1, UNC5A, FZD8, CRH, SNX4, USP11, AKAP5, CHODL, TRPC5, GREB1, CITED1, FEZF1,
VAT1L, KATNAL2, HAUS7, HMCN1, TRPC4, FRA10AC1, CIMIP2B, NNMT, ZBED5, DGKK, LRRC23, COL6A5, FMOD, GAA, CADPS2, L2HGDH, DRC12, ANXA1, NUCB2, NAP1L5, NUMA1, CNR1, DLX1, SCNN1A, NUDT10,
RASGRF2, FATE1, CHD7, HAP1, IRS4, VIP, DLX5, PTPRO, PRR36, DSN1, ASB4, PNCK, GLP1R, GABRA5, GRIA1, HSPA5, SUSD4, TBR1, TRH, PHF7, RENBP, PARM1, ARHGAP6, SMC1A, STK32A,
ECEL1, RSPH1, LAMP5, ZMYM3, SLIT1, NPY2R, CACNA1E, LRPAP1, SYT10, GAD2, TSPYL2, ISL1, DGKG, ARHGAP36, ADGB, TUB, AMIGO2, CHRM2, MTHFD2L, GRAMD1C, PALM, CFAP161, SYTL4, KATNAL1, ADAMTS9,
GBP7, GPC3, FAT3, ARL10
